Set: BE-17-CS60_0.1uM
Species: Homo sapiens
Database: Harmonizome dataset NIBR DRUG-seq U2OS MoA Box Gene Expression Profiles
Description: Dose=0.1uM, Tanespimycin, CHK1 Expression Inhibitors;Inhibitors of Signal Transduction Pathways;Heat Shock Protein 90 (hsp90) Inhibitors targeting HSP90AA1 (Novartis, 6505803)
Link: https://pubchem.ncbi.nlm.nih.gov/compound/6505803
Set type: drug perturbation
Association: gene-drug perturbation associations by differential expression of gene following drug perturbation
Measurement: gene expression by RNA-seq

Increased expression (22):
- HSPA1A (heat shock protein family A (Hsp70) member 1A)
- HSP90AB1 (heat shock protein 90 alpha family class B member 1)
- ZEB2 (zinc finger E-box binding homeobox 2)
- CRYAB (crystallin alpha B)
- HSPA8 (heat shock protein family A (Hsp70) member 8)
- SELENOW (selenoprotein W)
- PRDX1 (peroxiredoxin 1)
- PLOD1 (procollagen-lysine,2-oxoglutarate 5-dioxygenase 1)
- PGK1 (phosphoglycerate kinase 1)
- HSPD1 (heat shock protein family D (Hsp60) member 1)
- PCNA (proliferating cell nuclear antigen)
- CLU (clusterin)
- HSPB1 (heat shock protein family B (small) member 1)
- SERF2 (small EDRK-rich factor 2)
- OAZ1 (ornithine decarboxylase antizyme 1)
- HSP90AA1 (heat shock protein 90 alpha family class A member 1)
- TYMS (thymidylate synthetase)
- AHSA1 (activator of HSP90 ATPase activity 1)
- RPS25 (ribosomal protein S25)
- CCT3 (chaperonin containing TCP1 subunit 3)
- NFKBIA (NFKB inhibitor alpha)
- CDPF1 (cysteine rich DPF motif domain containing 1)

Decreased expression (5):
SERPINE1 REXO2 KRT75 COTL1 MRGBP
